# PPP1R15A

Organism: Homo sapiens
Source: CM4AI KOLF21J CRISPRi Gene Perturbation Atlas, Harmonizome

Up-regulated genes (243):
SLC12A3, FBLN7, C1orf141, CEP295NL, HHEX, KRABD4, LIPK, CIMIP7, IL6, GCNT3, C1QL3, TPSB2, PON1, TRIM7, SLC8A1, TRAPPC11, BHMT2, PCDHA6, IL40, ALOX12B, MUC16, DLK1, DLK2, VAMP5, TMEM216,
TMEM176A, LDHD, CD300LG, BDKRB2, H4C1, MAEL, PCDHAC2, ELSPBP1, CEP295, UBE2U, H3C10, OR52P1, FAM156A, GLOD5, TPPP3, CPN2, FOLR3, TEX29, CNGB3, ZNF492, ANGPTL4, PCDHA13, MYH7B, HECTD1, LYST,
WDR87, ARL14EPL, SLA2, TBX3, DYNAP, FZD1, AKAP10, ADAMTSL5, EEF1A2, ADAMTSL2, STK11, TMEM266, NKX2-2, C1QTNF1, DDX47, SPAG4, NANOS2, BTF3, PPP4C, SLC5A11, PRSS41, RABEPK, TRPV5, ACTL10, UGT1A8,
IMPG2, LRRN4, TRPT1, IL7R, SPINK9, FFAR1, TAF11, MIOX, ASIC3, CIDEA, CXCL5, TNFSF10, LGALS2, CFAP97D2, ABCA6, KLLN, ATP13A5, RTL5, RSPO3, PRADC1, RHCG, TDP1, KLHL6, ARF4, C6orf118,
WDR31, MRPS25, LHFPL7, NPM2, CABCOCO1, EIF2S3B, SULT1A4, PTPRH, AMBP, ANKRD22, SLC5A1, SIRPB2, TYMS, PCDHA10, C3orf80, MUC22, HTD2, HCRT, IFT88, C8orf48, POU4F1, ANKK1, HTR3E, ZNF737, BHLHE40,
SAG, CGB7, TBX15, DDC, ZMYND10, GRM2, MRGPRF, IKZF1, ADIPOQ, CCDC92, TRRAP, UBE2NL, LIM2, ADCY4, NMUR2, CCDC195, STX1B, STRC, SLC25A34, NEU4, EFCAB13, APOA2, PPP1R36, ACTA2, GSC2,
GFRAL, CASS4, SUSD5, TDRD10, CT55, AMH, GTPBP3, ITGBL1, RD3, OR9Q1, ZC3H11B, MINDY4B, LHX2, RAB33B, CSPG4, SLCO2B1, TEX53, SAXO5, CLEC4D, GOLGA6D, SLC6A19, LRRC52, ZNF98, KLF1, PADI6,
OR1A1, IRX1, H2BW1, CSTA, RAD9A, TRPM6, PRH2, TRIM14, GLT6D1, CCDC163, ZNF81, NIM1K, MOS, CLIC5, GPR75, VCX3A, C17orf114, ARHGAP36, SLAMF1, FSTL1, MLN, PCDHGA12, JAML, FETUB, MTRF1L,
CIMAP1D, MPV17L, PTP4A1, ATXN1, CAVIN4, NR1H4, MEOX1, ATOH1, LRRN4CL, KLK15, IL21R, DAO, TNNT1, DAW1, FAM216B, DENND11, COL19A1, SPMIP1, LRG1, NXPE1, COX7B2, SERINC4, NPY2R, PDK4, EIF4A2,
TACR2, PAGE4, XCL1, KIFBP, BEX2, CELF3, USPL1, KASH5, LGSN, ACAA2, NPR3, MRPL24, PGAM4, PLVAP, CNDP1, CD96, NPIPB9, PNLIPRP2
